Organism: Homo sapiens
Source: Harmonizome dataset CMAP Signatures of Differentially Expressed Genes for Small Molecules
Set type: small molecule perturbation
Association: gene-small molecule associations by differential expression of gene following small molecule perturbation
Measurement: gene expression by microarray

Increased expression (100):
ABCC3, ACVR1B, ADAM29, AGFG1, AMIGO2, AREG, ARHGEF2, ASNS, ATF3, ATF4, ATP2B2, BMP15, C22orf46P, CACNA2D1, CALD1, CARS1, CD55, CDC25C, CEBPB, CEBPG, CHAC1, CLIC5, CLUHP3, CR1, CREB3L1,
CXCL8, CYTH1, DCTN1, DDIT3, DDIT4, DNAAF1, DTX2P1-UPK3BP1-PMS2P11, DUSP1, ELF3, ENTPD4, ETV5, FGFR1, FST, GARS1, GNG7, HEY1, HNRNPD, HOXC10, HROB, HSPA6, IL12A, INHBA, KCNJ2, KLF4, KLF6,
KLHL24, KMT5A, LARP6, LIMK2, LMTK1, MAP2K5, MLLT10, MXD4, NIBAN1, NNMT, NOVA2, NR4A2, NUPR1, OSBPL10, PCK2, PDCD2, PDE4D, PIP4K2B, PLEKHF1, PMAIP1, PPARD, PRELID3A, PSPH, PTGS2, PTPRN2,
S100P, SBNO2, SEMA3B, SH3PXD2A, SLC17A7, SLC1A4, SLC30A1, SLC38A2, SLC7A1, SLC7A11, SLC7A5, SPTLC1, STC2, TGFB2, THBD, TRIB3, UBOX5, USB1, VAC14, VARS1, XBP1, ZMYM4, ZNF419, ZNF44, ZNF821

Decreased expression (98):
- NDUFAF7 (NADH:ubiquinone oxidoreductase complex assembly factor 7)
- WDR13 (WD repeat domain 13)
- WDR46 (WD repeat domain 46)
- UNG (uracil DNA glycosylase)
- MRPL28 (mitochondrial ribosomal protein L28)
- CCRL2 (C-C motif chemokine receptor like 2)
- C5 (complement C5)
- POLH (DNA polymerase eta)
- CDH3 (cadherin 3)
- LOC730101 (uncharacterized LOC730101)
- TGFBR3 (transforming growth factor beta receptor 3)
- SFT2D2 (SFT2 domain containing 2)
- STAG3 (STAG3 cohesin complex component)
- C1GALT1C1 (C1GALT1 specific chaperone 1)
- GLDC (glycine decarboxylase)
- TEAD3 (TEA domain transcription factor 3)
- NRTN (neurturin)
- LPCAT1 (lysophosphatidylcholine acyltransferase 1)
- LRP5L (LDL receptor related protein 5 like (pseudogene))
- SH3TC2 (SH3 domain and tetratricopeptide repeats 2)
- CCNE1 (cyclin E1)
- GRAMD4 (GRAM domain containing 4)
- KIFC1 (kinesin family member C1)
- PGAP6 (post-GPI attachment to proteins 6)
- OCEL1 (occludin/ELL domain containing 1)
- TUBA3C (tubulin alpha 3c)
- BAHD1 (bromo adjacent homology domain containing 1)
- ERAL1 (Era like 12S mitochondrial rRNA chaperone 1)
- CEP131 (centrosomal protein 131)
- STX1A (syntaxin 1A)
- TOR4A (torsin family 4 member A)
- TESK2 (testis associated actin remodelling kinase 2)
- SPTLC3 (serine palmitoyltransferase long chain base subunit 3)
- MOB3B (MOB kinase activator 3B)
- NXPE3 (neurexophilin and PC-esterase domain family member 3)
- HIVEP3 (HIVEP zinc finger 3)
- DIXDC1 (DIX domain containing 1)
- CINP (cyclin dependent kinase 2 interacting protein)
- KLK6 (kallikrein related peptidase 6)
- ARHGDIB (Rho GDP dissociation inhibitor beta)
- SPAG4 (sperm associated antigen 4)
- OGDH (oxoglutarate dehydrogenase)
- CCDC106 (coiled-coil domain containing 106)
- KRT75 (keratin 75)
- EPHB6 (EPH receptor B6)
- CHCHD7 (coiled-coil-helix-coiled-coil-helix domain containing 7)
- ZNF107 (zinc finger protein 107)
- HOXC8 (homeobox C8)
- SLC43A1 (solute carrier family 43 member 1)
- PIM2 (Pim-2 proto-oncogene, serine/threonine kinase)
- PSMB8 (proteasome 20S subunit beta 8)
- S100A9 (S100 calcium binding protein A9)
- ZBTB44 (zinc finger and BTB domain containing 44)
- KDM5C (lysine demethylase 5C)
- CEP112 (centrosomal protein 112)
- ZNF324 (zinc finger protein 324)
- EIF2AK3 (eukaryotic translation initiation factor 2 alpha kinase 3)
- MICALL2 (MICAL like 2)
- TRMT1L (tRNA methyltransferase 1L)
- PPL (periplakin)
- ZNF571 (zinc finger protein 571)
- PYCR3 (pyrroline-5-carboxylate reductase 3)
- UBTD1 (ubiquitin domain containing 1)
- SLC46A3 (solute carrier family 46 member 3)
- B3GNT1
- PPAN (peter pan homolog)
- HSPA2 (heat shock protein family A (Hsp70) member 2)
- DPY19L2P2 (DPY19L2 pseudogene 2)
- ZFHX3 (zinc finger homeobox 3)
- OLFML2A (olfactomedin like 2A)
- EEF2KMT (eukaryotic elongation factor 2 lysine methyltransferase)
- EXOC5 (exocyst complex component 5)
- ADAT1 (adenosine deaminase tRNA specific 1)
- XAB2 (XPA binding protein 2)
- NHEJ1 (non-homologous end joining factor 1)
- LIMS2 (LIM zinc finger domain containing 2)
- FCGRT (Fc gamma receptor and transporter)
- LMNB1 (lamin B1)
- RGL2 (ral guanine nucleotide dissociation stimulator like 2)
- SLC5A6 (solute carrier family 5 member 6)
- DOCK1 (dedicator of cytokinesis 1)
- SLC25A15 (solute carrier family 25 member 15)
- NOTCH1 (notch receptor 1)
- SUZ12P1 (SUZ12 pseudogene 1)
- NBAS (NBAS subunit of NRZ tethering complex)
- LOC100272216
- SIGIRR (single Ig and TIR domain containing)
- PLA2G7 (phospholipase A2 group VII)
- RUSC2 (RUN and SH3 domain containing 2)
- TSPAN1 (tetraspanin 1)
- PLPP3 (phospholipid phosphatase 3)
- DDX31 (DEAD-box helicase 31)
- OR7E47P (olfactory receptor family 7 subfamily E member 47 pseudogene)
- RRP9 (ribosomal RNA processing 9, U3 small nucleolar RNA binding protein)
- NPY1R (neuropeptide Y receptor Y1)
- NMB (neuromedin B)
- PRAME (PRAME nuclear receptor transcriptional regulator)
- BTBD2 (BTB domain containing 2)

Set: pyrvinium-6339
